Outcomes Talazoparib Romidepsin Mbl2 GSE157434 3
Mus musculus, Enrichr library RNAseq Automatic GEO Signatures Mouse

Study: GSE157434
Set type: genes differentially expressed between conditions of a GEO RNA-seq study

Up-regulated or higher (250):
Cd4, Hmcn2, Cd80, Padi2, Slc6a20a, Tubb2a, Exoc4, Apcdd1, Rab11fip5, Slc45a4, Fam81a, Dok4, Tmem86a, RP24-560O24.2, Plxdc1, Lgals3bp, Tmed5, Bax, Gm4779, Arl4d, Itgam, Tmem176a, Fhl2, Dapl1, Pld4,
Ms4a4c, Ddit4l, Dnah11, Nrip1, Rnf169, Lgr6, Cdkn1a, Fgd2, Ddr1, Ptger2, Cxcr6, Glipr1, Abcb1b, Ap3b2, Ccr2, Slamf9, Slc37a2, Sell, Arl4c, Inka2, Chrnd, Mfge8, Tcn2, Cacnb3, Aldh4a1,
Nkg7, Dact3, Cd81, Rab44, Abcc5, Mettl27, Ddias, Gbp6, Rps27l, Fam117a, Rtkn, Por, Phf11b, Padi3, Kank2, Tmtc1, Ptp4a3, Ifit1bl1, Naip2, Txnip, Tbc1d8, Scamp5, Tcstv6a, Rundc3a, Tsc22d1,
Notch3, Sema4f, Celf5, Susd6, Pierce1, Gm12161, Sp9, Gtse1, Cass4, Slit1, Apol7e, Samsn1, Zmat3, Tead1, Fbp1, Slc5a9, Art2b, Cpne5, Pdgfrb, Pdrg1, Ampd3, Tbc1d2, Ext1, Cdk14, Fuca1,
Pcyt1b, Ifng, Lsp1, Fcgr2b, Snx20, Sytl1, Lrrc28, Ccr7, Acy3, Tmem43, Alox5ap, Slc7a8, Pidd1, Arhgap35, Mzb1, Tmem19, Cttnbp2nl, Mx1, Coro2b, St6galnac2, Irf4, Ccdc18, Des, Baiap2, Tnfsf4,
Nrp1, Gadd45a, Aldh2, Tnfrsf18, Itga11, Gm21854, Sdc1, Pitpnm2, Trim30a, Mdga1, Ercc5, Ceacam1, Pou2af1, Pdgfra, Ifitm1, Il2rb, Isg20, Myof, mt-Nd4l, Slc15a3, Phf11a, Ccng1, Trp53inp1, Rhoc, Olfml3,
Fas, C1qtnf6, Thbs2, Itga8, Gbp10, Azin2, Frmd8, Spib, Mdm2, Aplp2, Acad11, Orai3, Wtip, Lyz2, Ckmt1, Bloc1s2, Pik3r3, Cpne2, Cyp4f16, Ly6c1, Eng, Camk2b, Prkca, Usp18, Ei24,
Il18, Mcoln3, Galnt10, mt-Cytb, Ifit2, Neurl3, Borcs8, Notch1, Gvin-ps6, Dusp6, Btg2, Tubb2b, Ms4a4b, Ncald, Maf, Ak1, Snx31, Cfap251, Drc12, Ces2g, Lbp, Itgb7, Ces2e, RP23-281F13.1, Anxa1,
Esrrb, Tnfrsf8, Ier5, Col18a1, Zfp385a, Iqsec2, E2f2, Itpripl1, Uaca, Fbxw9, Pmm1, Gbp2, Kcnn3, Dcaf4, Crybg2, Dglucy, Uros, Zfp365, Btbd9, Rsad2, mt-Nd4, Gpr83, Tmem176b, S100a11, Gja1,
Gstm1, Bicdl1, Mcam, Marchf2, Aen, Micall2, Fbxw7, Rhbdf2, Colq, Col15a1, Man2b1, Dntt, Fah, Bambi, Ly6a, Septin5, Cd74, Cmpk2, Sesn2, Klf3, Rnase4, Eif2d, Eeig1, Fbxo2, Nhsl3

Down-regulated or lower (250):
A430005L14Rik, Aars1, Aasdhppt, Abce1, Acta2, Actg1, Actl6a, Adi1, Ahcyl2, Aimp2, Aip, Aldh18a1, Alkbh8, Anp32a, Anp32b, Anp32e, Ap1m1, Arhgef39, Asns, Asxl1, Atf1, Atf4, Atic, Atxn2l, Bacc1,
Bard1, Bcat1, Bccip, Brd8, Caprin1, Carm1, Cars1, Cbx3, Ccdc124, Cd96, Cdc20, Cdca7, Cetn3, Cfap298, Chd1l, Cmah, Cnn2, Cox6a2, Cpne1, Cstf2, Ctcf, Cyp51, Cytip, Dars1, Dcaf13,
Ddit3, Ddit4, Dek, Dhodh, Dnajc21, Dnajc7, Ecsit, Eif2s2, Eif4a2, Eif5a, Exoc6, Exosc8, Ezr, Fgd1, Fgf17, Fkbp4, Fyb1, Gabpa, Galk1, Gars1, Gata3, Gm13237, Gm21092, Gm2574, Gm26920,
Gm5138, Gm5641, Gm57858, Gm6161, Gm9531, Gmeb1, Gtpbp4, H1f0, H2ac25, H2ax, H2bc21, H3f3b, Hcfc1, Hdac7, Hdgf, Hirip3, Hmgb2, Hmgb3, Hmgcs1, Hmgn5, Hmgxb4, Hnrnpa3, Hnrnpul1, Hspa9, Hspd1,
Iars1, Idi1, Ifrd1, Ikzf1, Ilf3, Ing5, Insig1, Insl5, Ivns1abp, Kansl1l, Kif21b, Kpna1, Lamb1, Ldha, Lmnb1, Lsm12, Lsm14a, Lss, Luc7l, Luc7l2, Lyar, Mal2, Map2k6, Map2k7, Mars1,
Pcm1, Mbd3, Mcrs1, Micu2, Mrpl54, Mrps18b, Msmo1, Mthfd1l, Mthfd2, Mto1, Mylk4, Naa15, Naa16, Nampt, Nars1, Ncapd2, Nek1, Nelfa, Nrf1, Myc, Nsun2, Nucleolin, Nudcd1, Nudcd3, Nup54,
Orc3, Pals2, Pam16, Pcif1, Pds5a, Pfkl, Pfkp, Pgk1, Pgm2, Phf6, Phgdh, Pmf1, Pmvk, Pold2, Pou2f2, Ppa1, Ppp3cb, Prickle1, Prmt3, Prmt7, Psat1, Psip1, Psmc6, Pstk, Lars1,
Pwp1, Qdpr, Qtman, Rad23a, Rasgrp2, Rbl1, Rbm39, Rcbtb2, Rdh11, Rnaseh2b, Rpf1, Ruvbl1, Ruvbl2, Samd1, Sars1, Sash3, Scd1, Sdad1, Seh1l, Sla, Set, Sf3b1, Shmt2, Sinhcaf, Slc1a4,
Slc2a3, Slc39a10, Slc39a6, Smad4, Smarcb1, Smndc1, Smu1, Snrpa1, Snupn, Sp1, Spag7, Srp68, Stag1, Stat5a, Stc2, Sympk, Syncrip, Taf15, Tars1, Tbce, Tcf7, Tdp1, Tfrc, Timd2, Tmpo,
Lcp1, Tpi1, Trbv15, Trgc1, Trgv4, Trib3, Ufl1, Ung, Usf2, Usp1, Usp5, Utp18, Vars1, Vps26b, Xlr3a, Xpot, Yars1, Ybx3, Ywhae, Zbtb12, Zfp143, Zfp36l2, Zfp382, Zfp984, Zpbp
